Organism: Homo sapiens
Source: Harmonizome dataset Tahoe Therapeutics Tahoe 100M Perturbation Atlas
Set type: drug perturbation
Association: gene-drug perturbation associations by differential expression of gene following drug perturbation
Measurement: gene expression by RNA-seq

Increased expression (100):
- SQSTM1 (sequestosome 1)
- MAP1B (microtubule associated protein 1B)
- ASPH (aspartate beta-hydroxylase)
- TUSC3 (tumor suppressor candidate 3)
- PSMD14 (proteasome 26S subunit, non-ATPase 14)
- DLGAP3 (DLG associated protein 3)
- NAMPT (nicotinamide phosphoribosyltransferase)
- EREG (epiregulin)
- UBC (ubiquitin C)
- SPTBN1 (spectrin beta, non-erythrocytic 1)
- DYNC1H1 (dynein cytoplasmic 1 heavy chain 1)
- HSP90AB1 (heat shock protein 90 alpha family class B member 1)
- BICD1 (BICD cargo adaptor 1)
- HNRNPA2B1 (heterogeneous nuclear ribonucleoprotein A2/B1)
- HSPA8 (heat shock protein family A (Hsp70) member 8)
- SFTPA2 (surfactant protein A2)
- DCBLD2 (discoidin, CUB and LCCL domain containing 2)
- MYH9 (myosin heavy chain 9)
- DST (dystonin)
- FTL (ferritin light chain)
- CXCL8 (C-X-C motif chemokine ligand 8)
- ITGA2 (integrin subunit alpha 2)
- MAP4K4 (mitogen-activated protein kinase kinase kinase kinase 4)
- FAM219A (family with sequence similarity 219 member A)
- TXNRD1 (thioredoxin reductase 1)
- TPM3 (tropomyosin 3)
- PSMD1 (proteasome 26S subunit, non-ATPase 1)
- MSN (moesin)
- UBXN4 (UBX domain protein 4)
- VMP1 (vacuole membrane protein 1)
- TAX1BP1 (Tax1 binding protein 1)
- NIBAN1 (niban apoptosis regulator 1)
- SNX29 (sorting nexin 29)
- GCNT2 (glucosaminyl (N-acetyl) transferase 2 (I blood group))
- NCKAP1 (NCK associated protein 1)
- NPM1 (nucleophosmin 1)
- HIVEP2 (HIVEP zinc finger 2)
- UBR3 (ubiquitin protein ligase E3 component n-recognin 3)
- DYNC1I1 (dynein cytoplasmic 1 intermediate chain 1)
- HUWE1 (HECT, UBA and WWE domain containing E3 ubiquitin protein ligase 1)
- KIF1B (kinesin family member 1B)
- NFE2L1 (NFE2 like bZIP transcription factor 1)
- ERRFI1 (ERBB receptor feedback inhibitor 1)
- SLC7A11 (solute carrier family 7 member 11)
- APLP2 (amyloid beta precursor like protein 2)
- SMAD3 (SMAD family member 3)
- SLMAP (sarcolemma associated protein)
- FOSL1 (FOS like 1, AP-1 transcription factor subunit)
- CDC42BPA (CDC42 binding protein kinase alpha)
- PPP1R15A (protein phosphatase 1 regulatory subunit 15A)
- UBR4 (ubiquitin protein ligase E3 component n-recognin 4)
- RTN4 (reticulon 4)
- ECPAS (Ecm29 proteasome adaptor and scaffold)
- BHLHE40 (basic helix-loop-helix family member e40)
- CORO1C (coronin 1C)
- SEPTIN9 (septin 9)
- PSME4 (proteasome activator subunit 4)
- TTC1 (tetratricopeptide repeat domain 1)
- WWTR1 (WW domain containing transcription regulator 1)
- KIAA1217 (KIAA1217)
- RAD23B (RAD23 nucleotide excision repair protein B)
- HSPA9 (heat shock protein family A (Hsp70) member 9)
- CENPF (centromere protein F)
- SEL1L3 (SEL1L family member 3)
- MKI67 (marker of proliferation Ki-67)
- KLC1 (kinesin light chain 1)
- BUB3 (BUB3 mitotic checkpoint protein)
- ATP2B4 (ATPase plasma membrane Ca2+ transporting 4)
- UBE2K (ubiquitin conjugating enzyme E2 K)
- VCP (valosin containing protein)
- FAT1 (FAT atypical cadherin 1)
- PSMD11 (proteasome 26S subunit, non-ATPase 11)
- TAPBP (TAP binding protein)
- EPRS1 (glutamyl-prolyl-tRNA synthetase 1)
- EXOC6B (exocyst complex component 6B)
- KCNMA1 (potassium calcium-activated channel subfamily M alpha 1)
- NPLOC4 (NPL4 homolog, ubiquitin recognition factor)
- ANXA5 (annexin A5)
- SLC38A6 (solute carrier family 38 member 6)
- KCMF1 (potassium channel modulatory factor 1)
- UBQLN1 (ubiquilin 1)
- BUB1 (BUB1 mitotic checkpoint serine/threonine kinase)
- NAA25 (N-alpha-acetyltransferase 25, NatB auxiliary subunit)
- PSMA7 (proteasome 20S subunit alpha 7)
- BRD4 (bromodomain containing 4)
- PTPN1 (protein tyrosine phosphatase non-receptor type 1)
- SH3KBP1 (SH3 domain containing kinase binding protein 1)
- PRPF40A (pre-mRNA processing factor 40A)
- NRIP1 (nuclear receptor interacting protein 1)
- SMG7 (SMG7 nonsense mediated mRNA decay factor)
- CEP290 (centrosomal protein 290)
- AP2B1 (adaptor related protein complex 2 subunit beta 1)
- MGST1 (microsomal glutathione S-transferase 1)
- AREG (amphiregulin)
- ELL2 (elongation factor for RNA polymerase II 2)
- SNX9 (sorting nexin 9)
- PTGES3 (prostaglandin E synthase 3)
- DDIT3 (DNA damage inducible transcript 3)
- PLAA (phospholipase A2 activating protein)
- GPATCH2 (G-patch domain containing 2)

Decreased expression (100):
FN1, CYP1B1, NRG1, PTGS2, PTMA, GAPDH, HMGA2, TMSB10, HSP90B1, ITGA1, HLA-B, GLIS3, EXT1, EFNA5, S100A6, TXNIP, IFI27, P4HB, VIM, SYT1, PHLDA1, MRPS6, HIPK2, SEC31A, AHR,
RAI14, RBPJ, TPT1, ARID4B, SOX4, LMNA, ETV1, PABPC1, PKM, PLEKHA5, NRP1, TMSB4X, ACBD3, SLC25A37, TNS3, MBD5, RPS24, ZFP36L1, P4HA1, GNAS, WSB1, MBNL1, RPLP1, ETV6, RPL35A,
TMEM165, B2M, RPL31, CD55, CANX, SPDYA, MAML2, RPS6, USP34, MT2A, RUNX2, AHRR, HMGA1, PDE4D, RPS25, RPL9, KCNQ5, RPL34, CALU, ERO1A, SOS1, TPR, AHI1, ENO2, PLIN2,
LCORL, FOXP1, HERC4, NDRG1, CDH11, HMGB3, ASH1L, ZC3HAV1, HLA-A, S100A10, RPL28, TMEM156, IFI16, RRBP1, PLCB1, SLC5A3, NCOA7, RPL37A, RPS16, ASAP1, MAP4K3, SERPINE2, TENT5A, TBC1D8, HNRNPH1

Set: Ixazomib citrate_SW 900
Ixazomib citrate perturbation in SW 900 cell line (Tahoe Therapeutics)
